Silenced gene: CRIM1
Species: Homo sapiens
Database: CM4AI KOLF21J CRISPRi Gene Perturbation Atlas, Harmonizome

Up-regulated genes (276):
AADAC ACBD5 ACYP1 ADCY4 ADRA1B AKR7L ALS2CL ALX4 AMIGO3 ANKRD55 AOC3 APOC4 AQP10 ARID1B ATP6V0D2 B3GALT4 BARHL2 BBOF1 BCAP29 BEX3 BIRC7 BMPR1A C1orf185 C1QL4 C22orf42
C2orf66 C7 CA6 CA9 CABP4 CALCA CBLN3 CCER2 CD209 CD300A CD3G CDC123 CDK13 CELF3 CERK CFAP54 CFAP74 CH25H CHRNB2 CHRND CLCNKB CLDN2 CLEC18C CLEC20A CLEC2A
CLEC9A CLXN COX6A2 CRYBB3 CTSH CXCL13 CYB5R4 CYP26B1 DCAF4L1 DEFB108B DOK7 DPM1 DSG1 DUOX2 ECM2 EFNA3 ENDOU ENPP6 EPC2 EPCIP EPHA6 ERLN ERVV-2 F2RL2 FABP9
FADS6 FAM180A FAM180B FCER1G FCHO2 FGFR2 FGL2 FLI1 FN3K FPR1 GABBR2 GALNT1 GALNT5 GARIN6 GBP4 GDF7 GDF9 GOLGA8R GPAM GPBAR1 GPR35 GRIFIN GRP GRWD1 GSC
GTF2A1L HMGCLL1 HMX3 HNF1A HTR1B HTR3B IGF2 IL1B IL4I1 IP6K3 IRAG2 IRAK1BP1 ISX ITFG2 JAM2 KCNA2 KCNK3 KIAA1586 KISS1 KLHL1 KLHL41 KLK11 KLRF2 KRT80 LGALS14
LITAFD LMX1A LOC124902436 LOC124905976 LRRC14 LST1 LYLDT1 MAGEB17 MAGEB2 MBD3L3 MCCC1 MCM4 MED13L MINAR2 MMP12 MMRN1 MPL MROH2A MS4A5 MSH6 MUC17 MUC6 MYL10 MYT1 NANOS2
NAP1L4 NMS NMU NPAP1 NPC1 NPPC NR5A1 NT5C1B NYX OIT3 OLR1 ONECUT2 OOEP OR6B1 OSTN P2RY2 PAGE4 PARP4 PATE4 PAX4 PBOV1 PCDH8 PCDHB11 PCDHB8 PCDHGC4
PDC PDE6A PFDN5 PFN4 PIAS2 PIK3CB PKIG PLA2G10 PLAUR PLCZ1 PLK5 POF1B POFUT1 POLR3D PRAP1 PRR14 PRR35 PRSS22 PRTN3 PSMA5 PSORS1C1 PTGDR2 PTPRG PTPRQ QPRT
RAB40B RAG1 RANBP3L RBM14 RCOR3 REEP6 RELB RFTN2 RGS13 RHCG RNF113B RNF168 RNF224 RPL23A RRAD S100P SDSL SEC11A SERPINB8 SERTM1 SETSIP SFTPB SHE SLC15A5 SLC22A13
SLC28A3 SLC4A1 SLC6A13 SLFN12L SMCO3 SNAP47 SNRPF SPATA25 SPEGNB SPEM1 SPMIP9 SPN SSTR2 SYCP2 SYTL4 TAF9B TAL1 TAS2R43 TBPL2 TBX1 TFE3 TICAM1 TM4SF1 TM4SF20 TMEM52
TMEM88 TNR TPBGL TPGS2 TRAPPC2B TRIM60 TRIM7 TSPAN8 TXLNB TXNDC8 TYR U2AF1L4 UBQLNL UCP3 UGT2B7 UQCRFS1 VAX2 VCX XCL2 XPA ZBTB8B ZHX2 ZNF366 ZNF648 ZNF831
ZNF843
